Organism: Homo sapiens
Source: Enrichr library RNAseq Automatic GEO Signatures Human
Set type: genes differentially expressed between conditions of a GEO RNA-seq study

Up-regulated or higher (250):
ABCA2, AC008132.13, AC012314.1, AC012314.2, AC012314.3, AC012314.4, AC012314.5, AC012314.6, ACTBP2, ADA, ADAM19, ADAM8, ADAMTS15, ADAMTS7, ADORA2A, AGAP2, AGRN, ALDOC, AMZ1, ANKRD2, ANKRD30BL, ARSI, ASPHD1, ATP1A3, AZIN2,
BAIAP3, BCL3, BCL9L, BCORL1, BEGAIN, BGN, C1QTNF1, C1R, C4B, CAD, CAMKV, CBLC, CD40, CD68, CDC42EP5, CDH4, CDHR1, CELSR3, CGB8, CHADL, CHERP, CHPF, CIB2, CIC, CIMAP1B,
CIMAP1C, CLIP2, CMIP, COL13A1, COL1A1, CORO7, CRACR2B, CSF1, CSF2, CSK, CSPG4, CST6, CTSB, CXCL3, CYGB, CYP24A1, CYP27B1, DAB2IP, DHCR7, DHRS3, DLX2, DQX1, ECE1, EHD2, ELFN2,
ENO2, EPHA2, ESPN, FAM20C, FASN, FCGBP, FEZ1, FLNC, FNDC10, FOSL1, FOXK1, G0S2, GATA2, GFPT2, GPC1, GPR153, GPR176, GRAMD1A, GRIN1, GRIN2D, HAS3, HCFC1, HES7, HLA-DRB1, HOXC8,
HSD3B7, HSPG2, HTRA3, ICAM1, ICAM2, ID1, ID3, IFFO2, IGFBP4, IL1B, IL32, IL4R, INTS1, IRF1, ITGA3, ITGB4, ITPR3, ITPRIP, JAG2, KCND1, KCNF1, KCTD14, KIAA1755, KIFC3, KRT80,
KRT81, KRTCAP3, LAMB3, LARGE2, LGALS1, LIF, LOXL4, LRP1, LRP10, LRRC3, LTB, LZTS1, MAGIX, MAP1LC3A, MBLAC1, MDFI, MED12, MFSD12, MGLL, MMP14, MMP25, MMP28, MMP9, MVP, NACAD,
NBEAL2, NCOR2, NECTIN1, NFIC, NFIX, NFKB2, NFKBIE, NGFR, NIPAL4, NNMT, OLFM2, PACS1, PADI3, PCDH1, PDGFB, PDLIM1, PFKFB3, PHETA2, PIEZO1, PLAU, PLEC, PLOD3, PLXNA1, PLXNA2, PML,
PORCN, PPP1R13L, PROM2, PRRC2A, PRRC2B, PRRX2, PSMB10, PSMB9, PTGES, PTPRF, RAC2, RAVER1, RELB, RHBDF2, RIPOR1, RNPEPL1, RP11-404P21.8, RP11-775L16.1, RP5-1187M17.10, RPS6KA2, RPSAP19, RRAD, RRP12, RYR1, SAA1,
SAMD11, SARDH, SBNO2, SEMA4B, SERINC2, SERPINE1, SH2D5, SLC12A7, SLC13A3, SLC2A6, SLC9A1, SLCO4A1, SMAD6, SMIM10L2A, SMOC1, SOX12, SRC, SREBF2, STAT5A, SYCE2, SYNDIG1, SYNPO, SYT3, TAP1, TAPBP,
TGFBI, TGM2, TINAGL1, TLN1, TMEM201, TMEM229B, TNFAIP2, TNFSF12-TNFSF13, TNRC18, TNS4, TOX2, TPCN1, TRIM8, TSPAN11, TTYH3, UBA7, UNC5B, VWA5B2, WDR38, WFDC2, WNT10A, ZC3H12A, ZNF469, ZSCAN18, ZSWIM4

Down-regulated or lower (250):
ZFP37, MAP1B, MYCBP, PUS3, ELAPOR2, GTF2E1, KATNBL1, MFAP1, CTD-2021K4.1, MFAP5, FIG4, RNASEL, UBE2F-SCLY, CRIPT, ZNF211, MISO1, MAF, BBS4, TMEM14A, CILK1, CCSER1, PAX9, RAD51AP1, MED7, TGFBR3,
BCO1, HSPD1, TMEM184C, DHFR2, RIDA, LINC00680, GEN1, IRAK4, H3-3B, MRPL50, ZNF182, PPID, PRKAA2, EID1, RAB11FIP1P1, SYF2, ATPSCKMT, RP11-1035H13.3, RP11-77K12.1, SLC35F3, NUDT15, SLC35D1, GUCY1B1, CCDC34, TRMT11,
DHX57, VIT, PARPBP, TMEM117, C5orf34, SHC4, MFAP3L, SYCP2, NFYB, NLGN4Y, HMGB3, RPL7P9, NOAZFP, PCLAF, FSAF1, CMKLR2, GNG10, TTC27, DDIAS, SPIN3, GDPD1, PEDS1-UBE2V1, FBXO15, CTSV, TRMT5,
RSRC1, MAP3K7CL, CPSF3, ZNF684, ZDHHC2, NEBL, EXOSC9, AGA, BRMS1L, RCHY1, ANKRD20A10P, AC084219.2, TRIM34, HMGN3, GBP6, FAHD1, PTN, NUP37, TDP2, SLC16A9, KLHL11, CPVL, ASAH2B, MIX23, DSC2,
SLC7A2, IL20RA, MTERF3, SPDL1, NEK2, SCYL3, MICU3, HMGN1, HDDC2, RIOK2, LEO1, LACC1, HSPA14, PDGFD, ERCC6L, C4A, DIPK2A, MTHFD2L, PI4K2B, ZSCAN23, ATMIN, CHRM3, PBX1, CDC14A, GPHRB,
TAF5, ADGRL2, PDE1C, PLAG1, SCOC, RP11-213G2.3, SEMA5A, NASP, HIPK3, LNX1, PCDH18, ASF1A, AGR2, C8orf44, MSANTD2, SUB1, WDR5B, SMG1P2, SRP19, ZNF256, CSTF1, GUCY1A1, GAS1, GSTCD, WDR41,
PEG10, CEP95, AGTPBP1, HSPA9, CENPI, VAV3, NHSL2, HYLS1, MSL3B, FASTKD3, CDRT4, TTC41P, RNF146, DZIP3, OSBPL1A, TGDS, AKTIP, LYSMD3, EBLN2, CANX, CAGE1, ZNF419, KATNA1, RP11-134F2.8, MIS18A,
ZNF551, SRGAP2B, POLE2, DPH5, ZNF548, IDNK, TRPC6, COX20, ETV1, APCDD1, ZCRB1, NPNT, HSPE1-MOB4, FUT9, CARD16, S100A14, EXO1, PRDM5, COBL, RHOU, LRRC7, DAPK1, MRPL15, SMN1, LINC00431,
MCM10, ZSCAN16, LZIC, HCFC2, EBAG9, SUSD4, ZNF614, HPF1, PPP1R9A, PMS2P10, CLCA2, TAF1B, SLC35A1, DUSP12, TMT1A, TSPAN6, PNRC2, MXD1, LMBRD1, SH3GL3, GOLGA7, TOX, TMED2, AC011043.1, CENPA,
CBX1, AMACR, ZNG1B, TMTC1, FRA10AC1, TMC2, SEMA6D, RYR2, PDGFC, ZNF222, ARFIP1, STX17, PRC1, ZNF852, SHCBP1, ZNF625-ZNF20, ZNF887P, EIF2S3, SESN3, IQCB1, CDK1, CHN2, VTCN1, FGF1, CDYL2

Set: Cyclooxygenase-2 Cox-2 Erβ 5Α-Reductase GSE80979 1
Study: GSE80979
